Organism: Homo sapiens
Source: CM4AI KOLF21J CRISPRi Gene Perturbation Atlas, Harmonizome

Up-regulated genes (246):
ABCB11, ABCG5, ACKR5, ACTN3, ADGRE1, ADORA1, AGFG1, AGR2, ANKRD16, ANKRD62, ANO3, AP1S1, AP2S1, AP5S1, APOB, ARHGAP15, ARMS2, ATG5, ATP6V0C, ATP6V1C2, ATRN, B3GALT9, BDKRB1, BFSP2, BLOC1S4,
BRSK2, BTAF1, BTNL9, C1QTNF2, C6orf163, C8orf74, CABP4, CARD6, CBFA2T3, CBX8, CCDC97, CCNA1, CCR5, CD300LG, CDHR4, CEACAM21, CEP15, CEP68, CEP78, CFAP221, CH25H, CHAD, CHRNG, CLDN16, CLRN1,
CNBP, COL8A1, COLEC10, COX6C, CPLX4, CREB3L1, CRHR1, CRYGB, CTNND1, CXCL16, CXCL2, D2HGDH, DCDC2B, DHODH, DLK2, DNAH12, DNAI7, DNAJC16, DNAJC30, DRC7, DSG1, DUSP8, EBF4, EDAR, EFHB,
ENPP3, EPHB3, EPO, FAM13C, FAM151A, FAM237B, FAM240C, FAM86B2, FCER1G, FCN3, FGGY, FGL2, GABRG1, GARIN6, GATA5, GDF10, GJA4, GLRX, GMNC, GPR137B, GPR179, GPR20, GRINA, GSG1, GSTT2,
H3C1, H3C14, HABP4, HCN4, HCRT, HELT, HJV, HORMAD1, HORMAD2, IER3, IFNAR1, IGF2R, IGFL4, IKBKE, IL22RA2, IL37, INAFM1, ITPKA, KCNA7, KCNF1, KCNJ10, KCNMB1, KLHDC7A, L3MBTL1, LBHD2,
LIME1, LIN9, LMNB2, LOC122455340, LORICRIN, LRRC24, LRTM2, LTF, MAGEB17, MAN2B1, MANF, MAP1B, MAP3K20, MBLAC1, MFF, MIF, MIGA2, MKRN3, MMP10, MRC2, MRPL53, MUC13, NACAD, NDUFB3, NFILZ,
NGF, NKX2-5, NME2, NPAP1, NR1D2, NR1I3, NSUN6, NTS, OR2I1, OR2L2, OSGIN1, OXGR1, OXT, P2RY6, PABIR3, PABPC1L2A, PCDHGB2, PCDHGC4, PGBDF, PIGN, PIK3C2G, PIK3R6, PLOD3, POLG, POSTN,
PRKACB, PRPF40B, PRSS54, PTH, PUS7, PYGL, R3HDM4, RABL6, RAMACL, RHAG, RNF208, ROM1, RPH3A, RPL39, RPS18, RPS20, S100A1, S100P, SACK1A, SCTR, SDSL, SERPINA11, SERTM2, SHCBP1L, SIM2,
SIRPB2, SKIC2, SLC16A11, SLC17A6, SLC19A2, SLC25A1, SLC38A8, SLC39A5, SLC46A3, SLC6A13, SLC6A4, SLCO2B1, SMIM20, SMIM7, SMPD3, SNUPN, SOAT2, SPINT4, SPMAP2L, SPMIP10, STEAP4, SULT2A1, SYNGR2, TAF7, TAS2R19,
TCIRG1, THSD8, TIAL1, TMEM100, TMEM121, TMEM40, TMPRSS11F, TPH1, TREM2, TRPM3, TSHB, TUBGCP6, TXNDC11, USH1G, USP26, VTCN1, WFDC11, WFDC13, WSB2, ZNF467, ZNF804B

Silenced gene: TRMT112
